Gene set: Identifying Differentially Expressed Zmat3 GSE145430 1
Species: Mus musculus
Database: Enrichr library RNAseq Automatic GEO Signatures Mouse
Study: GSE145430
Set type: genes differentially expressed between conditions of a GEO RNA-seq study

Up-regulated or higher (250):
1700003F12Rik, 1810010H24Rik, A4galt, Acot13, Adam23, Adamtsl3, Adgra2, Adgrb2, Adss1, Afap1l1, Afap1l2, Aff3, Ankrd34b, Ano1, Apba1, Aplp1, Arfgap3, Atf3, Atp9a, Axin2, Bcl3, Bdnf, Begain, Bet1l, Btg1,
Btg2, Calml4, Camk4, Cav1, Cd24a, Cd9, Cdc42ep5, Chn2, Chst1, Cldn10, Col11a1, Col23a1, Col24a1, Cox7a2l, Cpxm1, Cracdl, Creb3l1, Cspg5, Cybrd1, Cyp2d22, Dact2, Dact3, Dchs1, Dclk1, Dkk3,
Dlk1, Dlx4, Efemp1, Eif4a2, Elfn1, Emilin3, Emp2, Emp3, Entrep3, Ephb3, Esyt3, Fam110c, Fam114a1, Fgfrl1, Filip1l, Fkbp1b, Fkbp7, Fndc3a, Fscn1, Fst, Fxyd6, Galnt16, Galnt3, Gas7, Gcnt2,
Gdnf, Gm13889, Gm5796, Gm7536, Gm8276, GM9747, Gpc1, Gpc3, Gpx8, Gstk1, Guca1a, H2-K1, Haghl, Hba-a1, Hif3a, Hpcal1, Hpse, Ier3, Inhbb, Itgb3, Itih5, Jag2, Junb, Jund, Kcnab2,
Kcnf1, Kcnq4, Kctd15, Kdelr3, Kif26b, Klc3, Klf4, Klhdc8a, Krt19, Lgi2, Lingo3, Tbx1, Lurap1l, Maged2, Mageh1, Matn2, Mcam, Mcoln2, Mcub, Mdfi, Mgll, Mmp10, Mmp1a, Mmp28, Mogat2,
Mt3, Mvp, Nat8l, Ndrg2, Ndrg4, Ndufa6, Nfasc, Nfatc4, Nfe2l3, Nfkbia, Nfkbiz, Nicol1, Nkain1, Nol3, Notum, Npas2, Npl, Npnt, Nr4a1, Ntn4, Numbl, Nyap1, Olfm2, Ovol2, P2rx7,
Pacsin1, Pcdh1, Pde8a, Pde9a, Pdgfc, Pdia5, Pdlim4, Phlda1, Piezo2, Pak1, Pknox2, Plaat3, Plce1, Plek2, Plpp3, Plppr3, Pold4, Ppfia4, Ppl, Ppm1j, Prdm8, Prex1, Prkar1b, Prkar2b, Procr,
Prokr2, Prrx1, Prss12, Prss16, Pth1r, Ptpn5, Ptprm, Pmp22, Pygl, Rab40b, Rab6b, Rassf2, Rbp1, Rcn3, Rerg, Rftn2, Zfp36, Rorc, Rps27, Rtn2, Rtn4rl1, Rusc2, S1pr1, Sat1, Sdc1,
Sel1l3, Selenbp1, Sema3f, Serinc2, Serpinb8, Aig1, Shank3, Shc2, Sik1, Sirpa, Slc14a1, Slc17a9, Slc38a3, Slc9a2, Slco5a1, Slitrk2, Smagp, Smpdl3a, Snph, Snta1, Spata18, Sphk1, Srgap3, St6gal1, Stac,
Stk32c, Stom, Tbkbp1, Tcim, Tex26, Tgm2, Timp1, Timp3, Tm4sf1, Tmeff1, Tmem151a, Tmem39a, Tmem40, Tmie, Tmsb4x, Tnc, Tnni1, Tpd52l1, Trim47, Trpv4, Tubb2a, Uqcrh, Vamp7, Vill, Xbp1

Down-regulated or lower (250):
Aars1, Abcf1, Alg10, Anp32b, Ap3d1, Apcdd1, Asf1b, Asns, Atf6b, Atn1, Rad54l, B3galt6, Baz1b, BC030867, Bcat1, Bclaf1, Bms1, Brca1, Btaf1, Bub1, Cad, Cars1, Cavin1, Ccar1, Ccnb2,
Ccnf, Cdc27, Cdc6, Cdc73, Cdca3, Cdca5, Celf1, Cenpe, Cenpn, Cep290, Cep55, Cep63, Chac1, Chd3, Chek1, Cherp, Chpf, Cip2a, Clip1, Clspn, Cpsf6, Cth, Cxcl10, Dgcr8, Dhx9,
Dido1, Dnajc11, Dpp9, Eif1ad, Eif3c, Eif4g1, Eif4g3, Eme1, Eogt, Eprs1, Ercc6l, Esf1, Espl1, Exo1, Fadd, Fancd2, Fanci, Fancm, Fen1, Foxm1, Fsaf1, Fus, Fzd6, G3bp1, Gabpb2,
Galnt4, Gars1, Gemin4, Gen1, Gm10167, Gm10359, Gm12671, Gm14434, Gm28036, Gm28661, Gm4735, Gm5620, Gm8203, Gm9845, Hells, Hic1, Hira, Hmgn2-ps, Hnrnpa2b1, Hnrnph1, Hnrnpm, Hnrnpu, Hspa9, Hspd1, Iars1,
Ift54, Incenp, Ipo8, Jdp2, Kbtbd8, Kif11, Kif15, Kif20a, Kif23, Kif2c, Kpnb1, Larp1, Larp7, Lmf2, Lmnb1, Lmnb2, Lrpprc, Lrrc14, Ly75, Mad1l1, Mars1, Mat2a, Mbnl1, Mcm10, Melk,
Mki67, Atr, Mns1, Mob1b, Mphosph9, Mtbp, Mthfd2, Mtr, Mybl2, Nars1, Ncapg, Ncapg2, Ncoa5, Ndc1, Ndc80, Nemp1, Neurl4, Nol6, Nolc1, Nop58, Nsf, Nucks1, Nup155, Nup188, Nup205,
Nup210, Nxf1, Parpbp, Paxip1, Pbrm1, Pclaf, Pcnt, Pdpr, Pds5a, Pelp1, Pggt1b, Phf20l1, Phgdh, Phrf1, Pimreg, Plagl2, Plk1, Plk4, Pmf1, Pole, Polq, Polr2a, Pop1, Ppat, Ppip5k2,
Ppp1r15b, Ppp4r1, Prpf19, Prpf8, Psat1, Psph, Lars1, Pura, Purb, Pwwp3a, Rad50, Rad51ap1, Raver1, Rbm12, Rbm14, Rcc2, Rnf44, Rprd1b, Rtel1, Ruvbl2, Senp8, Sephs2, Sf3b3, Sfpq, Shcbp1,
Shmt1, Shmt2, Sirt1, Skp2, Slc1a5, Slc35g1, Slc3a2, Slc4a2, Slc7a11, Slc7a1, Slc7a5, Smc2, Smc3, Sprr1a, Srrt, Srsf1, Srsf10, Srsf2, Stk35, Supt16, Syncrip, Tada1, Tardbp, Tars1, Tcof1,
Thrap3, Ticrr, Tmem185b, Tmem80, Tmppe, Tmtc3, Top2a, Trdmt1, Trim28, Ubtf, Ubxn2b, Urb2, Utp20, Utp4, Vars1, Wars1, Wbp11, Wdr62, Xpo4, Xpo5, Xpot, Rad51, Yars1, Zfp326, Zwilch
